Organism: Homo sapiens
Source: CM4AI KOLF21J CRISPRi Gene Perturbation Atlas, Harmonizome

Up-regulated genes (256):
ABLIM3 ABTB1 ACSS1 ADGRL2 AGXT2 AKAP5 AKR1C2 AKT2 ALDH7A1 ALS2CL ANLN ANO6 AQP9 ARAP3 ARL6IP1 ASB4 ASMTL ATP13A4 ATP8B4 AVEN B4GALT5 BAMBI BBX BDKRB1 BPIFB1
BSND C10orf90 C1QL3 C4BPA CALY CAPN14 CASQ2 CCDC196 CCDC198 CCDC27 CCL5 CCNB3 CCR4 CD300A CD53 CD8A CD96 CEP295NL CFAP97D1 CHD9NB CIST1 CLDN23 CNTF CRYGB CXCL14
CXCR5 CYTH2 DDN DEFB125 DIAPH2 DLX4 DPY19L1 DRICH1 DYDC1 ECEL1 ENPP3 FAM13B FAM209A FAM86B2 FAM89A FGF16 FITM1 FMO2 FOXO3 FPR3 GABRD GATA3 GBA3 GGCX GGN
GIMAP7 GLP2R GLYATL1B GOLGA8S GPAA1 GPR17 GPR68 GPRC5A GRINA H1-6 H3-4 HBA2 HES7 HHATL HMX2 HORMAD1 HSCB HTR3B IFIT1B IGIP IL13RA2 IL16 IL37 INTU IQCF1
ISM2 JHY KCTD11 KHDC1L KISS1 KL LACTBL1 LAMP3 LCP2 LCT LDHC LGALS14 LIPT1 LMOD2 LOC124900192 LPCAT4 LRRC61 MAGEA4 MAPKAPK3 MCM9 MDFIC2 MEGF6 MEI1 MEIG1 MEIS2
MFAP4 MPL MRGPRX3 MSC MST1 MTTP NBEAL1 NBPF8 NCCRP1 NETO1 NOD2 NPIPB15 NPIPB8 NR0B1 NR1I2 NR2F2 NRAS NTRK2 NUTM2D NWD1 NXPE1 OAS3 OC90 OPRK1 OR2L2
OR51M1 OR56A3 OR9H1 OXER1 PAX8 PCDHB10 PDE6C PDZD9 PHTF2 PLEK PLEKHD1 POM121C PPBP PPEF2 PRODH PRR15L PRR29 PRSS1 PSD PSD2 PTGS1 PTK6 PTPRC RAMP1 RARG
RFPL2 RGS12 RIF1 RNF41 ROBO4 RPE65 RTL5 RTN4RL1 RUNX3 S100A2 SCGN SENP7 SERPINB11 SERPINB3 SHISA3 SIX6 SLC10A7 SLC22A1 SLC26A9 SLC35G6 SLC36A3 SLC47A2 SLC5A8 SMIM47 SMPD3
SNTG2 SP6 SPATA25 SPPL3 SPRY1 SRPX STAB1 STMND1 SULT1A3 SUN3 TBATA TBX18 TBX22 TCEANC TCERG1 TEX19 TMC2 TMEFF2 TMEM18 TMEM236 TMEM86B TMPRSS11A TMPRSS11F TMPRSS15 TMPRSS6
TNFSF13B TPBGL TPPP2 TREML1 TRIM73 TRMO TRPC5OS TTC9B TXNDC16 UBE2NL UBE2S UBXN2A UNC13B UNC13C VCX VIPR2 VTN WBP2 WFDC1 WFDC6 XCL1 XRN2 ZC3H12D ZG16B ZNF224
ZNF526 ZNF572 ZNF600 ZNF704 ZNF774 ZP2

Silenced gene: KBTBD2
